Gene list: AB-84-PK04_0.01uM
Species: Homo sapiens
Database: Harmonizome dataset NIBR DRUG-seq U2OS MoA Box Gene Expression Profiles
Description: Dose=0.01uM, 8-(2,4-dimethylpyrimidin-5-yl)-N-[(2-fluoro-6-methoxyphenyl)methyl]-[1,2,4]triazolo[4,3-a]pyridin-5-amine, EED gene inhibitor targeting EED (Novartis, 132256889)
Link: https://pubchem.ncbi.nlm.nih.gov/compound/132256889
Set type: drug perturbation
Association: gene-drug perturbation associations by differential expression of gene following drug perturbation
Measurement: gene expression by RNA-seq

Increased expression (229):
TUBB, GAPDH, CDC20, LGALS1, TIMP1, NDUFA11, FES, RPS5, C12orf57, MRPL13, CENPM, RRP9, OAZ1, RPL18, S100A9, APRT, RPS18, PPDPF, RPL18A, LSM7, VPS28, TBCB, RPL28, C19orf33, CIAO2B,
SSNA1, HSPB1, SNRPB, COX8A, KRT17, ROMO1, TRAP1, RHOG, NDUFS7, SCAND1, PAFAH1B3, ECI1, MYL6, THOC6, UBL7, MICOS13, DGCR6L, RPS15, UQCRC1, PHPT1, GPC1, DDTL, TMEM258, SELENOM, LMNA,
PRRX2, MAPK12, URGCP-MRPS24, HSD17B10, S100A6, TAGLN, PTRH1, IMPDH2, ZNRD2, CIB1, FKBP1A, RABAC1, NAA10, NT5DC2, PFN1, ATP5F1D, COX5B, NINJ1, PCOLCE, GUK1, TNNT1, CDC34, BSG, FAAP20, NDUFA3,
BCL7C, HDLBP, GSDMD, ELOB, BOK, CAMK1, SEC61A1, BLVRB, SRMS, HSPB6, KRT18, PAXX, NTHL1, MZT2A, CENPB, PDZD2, PGP, FIBCD1, PKMYT1, ATOX1, NDUFA13, RPL37A, GSTP1, RUVBL2, SERP1,
DCXR, EIF5AL1, RNASEH2A, FIS1, ETHE1, COX6B1, MCM4, TP53I11, UBXN1, POLR2J, MFAP2, B3GAT3, POLR2E, CPNE1, COPE, PKIG, CNFN, METTL26, EIF3G, EIF6, MZT2B, C1QL1, TPM2, BCL2L12, VKORC1,
CNPY4, DFFA, CLU, FAU, LAS1L, ERI3, AP2S1, PRAF2, TUBG1, RPL8, GPX1, CCNI, NSUN5, SNRPA, IMPDH1, PTPRA, FXYD6-FXYD2, P3H1, HMGA1, TIMM17B, NDUFB7, SYP, METRN, CLTB, APLP1,
ACOD1, CKB, NF2, ZNHIT1, LHPP, GRINA, PDLIM4, PLAC9, PRPF38B, IDH3G, NAT14, REX1BD, NUCB1, PNKP, TRIM27, PNPLA6, CLEC11A, LBHD1, MRPL52, NDUFB10, LAGE3, MVP, RPS9, MLST8, RPS2,
STK11, S100A11, AURKAIP1, COMMD4, APEH, TMEM147, CTDNEP1, EIF4EBP1, CYBC1, MAPKAPK2, UBE2C, SSR4, UBB, LINC02762, PEX39, ERGIC3, TPRA1, CCDC85B, SLC33A2, SURF1, LRRC75A, PES1, COA8, EGLN2, ROGDI,
SYNPO, AK1, ATP5MC1, RPL14, CALR, TAF10, PQBP1, NOP53, LRRC3, TCEA2, FAHD2B, NPDC1, CST3, MDK, P4HB, TMEM109, MCRIP1, NAA38, NOTCH3, PYCR3, TINCR, RPS19BP1, CNPY3, MVD, UBC,
NDUFV3, GIT1, MRPS34, NOC4L

Decreased expression (678):
TPT1, TPM1, LSM5, TMA7, UQCRFS1, TACC3, RTRAF, RPS4X, HIF1A, NDN, TYMS, MELK, ACTL6A, EIF4G2, EIF3L, TMED10, RPL23, SSBP2, MRFAP1, ANXA10, MTHFD2, RPS8, HNRNPDL, PEX2, LRRC42,
PCLAF, CCT4, MAGEA4, LRRC37B, RAN, TMEM41B, NBEAL1, RPS6, YBX1, RPL7, RTN4, CAPN2, CEP85, RPL9, FBXO11, ERO1A, APOLD1, MSMO1, CDKN3, COX19, SDHAF3, VPS26A, BLOC1S6, SLBP, TUBB6,
VTI1B, SUN3, RNF7, POLR2M, CFAP20, DCBLD2, GTF3A, U2SURP, PIP4K2A, CNIH1, CALM2, RPL12, BORCS5, PGM1, SRSF3, KANSL2, UNC93B1, STMN1, TARDBP, GCDH, SRFBP1, DDX17, ANXA5, HERPUD1, JKAMP,
CNN3, USP1, PPP2R5C, TATDN1, HINT1, TAOK1, UQCRH, IFT57, OGA, HMGN3, OCIAD1, ANLN, CAPZA1, CAP1, BTG3, ATP11A, ATP11B, SLC7A1, EXOSC3, PPA1, MSANTD3, MCM3, SRSF2, TWSG1, CYCS,
RAP1A, GNAS, NOL11, LARP4, CHCHD3, ZC3H15, ELAVL1, UBE2E3, NCK2, EMB, SCHIP1, SELENOS, UGP2, BCAS4, PEX13, SMC4, CNIH4, ABHD5, HMGN1, BAG2, PRAME, MORN2, CNOT2, TRA2B, ATP5PF,
FRMD6, TRIM32, CCNL2, RPS23, SRRD, DHX9, PYURF, TIMM9, TEX10, PSMD14, TOP2A, RPS3A, RXYLT1, MAGEA12, OSBPL9, PCLO, LDHD, RPS20, AMIGO2, DKK3, ZDHHC5, ATP5PB, PLCE1, RSPRY1, TOMM7,
UHMK1, VAMP7, SYNJ2BP, NABP1, DDX5, NUP214, GPN1, CNBP, COX6C, DCLRE1B, FHL2, MKRN1, RRM2, CSNK2A2, CTNNA1, SRSF1, EIF1, PTGES3, EIF5, FTH1, DR1, MPLKIP, UBASH3B, OXCT1, STAT2,
EIF4A2, SUMO2, TWF1, HNRNPD, GLS2, BCL11B, GGCT, HIGD1A, NUDCD2, CDC6, TMEM98, MRPL33, COPS4, PRNP, GLO1, APBB2, RPL27A, ASDURF, PDE2A, RNASEH1, COA4, TFG, CRLS1, DNAJA1, SND1,
SYNGAP1, DHX36, TAF11, SBDS, SMIM3, EIF2B2, AP3S1, EEF1A1, LIN7C, PTGES2, KMT2E, KLF6, CMC4, RHOBTB1, BEST1, FBXL3, SRSF11, RPL5, ANP32B, ARMC10, YY1, KIF11, THYN1, NCAPD2, ZMYM4,
PURB, FBXW4, RSRC2, CCSER2, EIF3H, UBE2D3, PDS5B, GOLGA4, ESCO2, RHNO1, TGFBR2, CDK2AP1, POLE2, USP39, COQ2, DNAJC13, ALDH9A1, HADHB, EXOSC10, MND1, PPP1CB, TUBD1, IER3IP1, RPS27L, PSMA1,
PFDN1, SLC30A3, NFKBIA, MAP2K1, ERCC3, MAEA, PPP2CB, ILDR2, GTF2A2, MCM3AP, STYX, DGUOK, ARL6IP1, GTF2F2, CAND1, CCT6A, SEC22A, VDAC1, GORASP2, IPO7, ZMAT3, CTPS1, C8orf76, RPL3, FSTL1,
NAP1L1, HNRNPA1, CRLF3, CKAP2, RPL36AL, FBXO7, CENPE, THAP5, DIP2A, LTAP1, CHORDC1, SETX, CAPRIN1, HNRNPH3, BOD1, RABGAP1, REST, CCT2, UQCRB, THUMPD3, PGRMC1, S100PBP, CKS1B, TRIM35, COTL1,
RFK, SUN1, UBE2D2, DSN1, AP2B1, PTPMT1, PPIA, GSKIP, WAPL, PGM5, RRM2B, SPARC, RPN2, UBA2, GMFB, CEP57, ATL3, CHMP1B, AKR1B1, WRNIP1, SENP2, DPYSL2, HMGN2, MUSK, CSDE1,
PTP4A2, SSR1, EIF4E2, ACBD5, CNOT1, DYNLT3, RPS6KB1, MRPL48, PRCP, RTCB, PBK, DIPK1A, LRPPRC, INTS10, MRPS18B, LRRC1, CGRRF1, TMSB10, RPS7, NAB1, MRPS6, C9orf85, DTL, FECH, ATP1B1,
LINS1, STAMBP, CKAP5, AASDHPPT, TNFAIP8L2-SCNM1, CBR1, SH3BP4, MRGBP, SMURF2, GID8, KIF3C, SMUG1, OSBPL10, ARL8B, RHOA, SCD, TRIAP1, ADNP, TIPIN, OSTC, BCAS2, URI1, HSPA8, LOX, DRC8,
SET, DCBLD1, COL4A1, SPTLC1, NSA2, IDH1, GGH, GPBP1, SEC11C, GOLGA7, CSTF3, ZSCAN25, KIF2A, AMZ2, CIAO2A, ITGAE, PIGX, RBM25, TXNL4A, STARD13, KLF10, C9orf40, DTD2, GOSR2, MYCBP2,
HACD3, LYRM4, TAF9, TGFBRAP1, MAGEF1, GTPBP4, RNF149, LPP, CCDC90B, DESI2, MAT2B, CHEK1, NDUFAF1, VHL, G3BP1, ZHX3, PPRC1, HEG1, ISOC1, CLPTM1L, RPL4, USP8, STAM2, AK3, MRPS27,
COQ3, RYBP, PIR, RANBP9, FLRT2, STAU1, DEPDC1B, TRAM1, TIMP3, BUB3, POLR2J2, ATRX, TMEM165, EPAS1, GPBP1L1, HSF2, PEBP1, NR2C2, PLAA, CRIPT, CDC42, TBL2, HMMR, EEF1D, ZNF22,
ZDHHC14, NRAS, CCNQ, MORF4L2, PITPNB, UBE2J1, FGFR1OP2, ATP6V0E1, PLAC8, LTV1, CLASP2, MZT1, LAMTOR5, TIA1, PRRC1, MOB3C, EID1, IRF2BP2, CASC3, ID3, PPP2R3B, PPID, GINS4, NAA30, GCN1,
CBFB, MAP1B, RAB7A, SEPTIN11, HTR1D, FAT1, BATF3, ETF1, AMPH, TMEM186, FOXF2, JPT2, PGK1, GATAD1, UBE2E1, GINS2, MFF, ERH, YWHAQ, SARAF, ABI1, TRMT5, COL9A2, METAP1, IMPA1,
CLIP4, FANCI, SALL2, CEBPB, TCF7L2, VMP1, TAF7, TMOD3, PDLIM3, COMMD3, ARL5B, KMT5A, MEIS1, CDKN1B, MYOF, HACD1, SHC1, PRDX3, KCNK1, ARMCX2, CGGBP1, AP3M2, RNGTT, RPL32, PET117,
OLA1, LSM1, RPL26, ACTG1, ZNF569, DEK, ORC3, ZBTB24, ZNF410, CUL4B, FANCL, UBAC1, RAB5IF, GART, POLR2H, MAGEA3, XAGE1A, NR3C1, KTN1, CLTC, SKA2, REEP3, LGALS8, TRRAP, NPR2,
ATXN2, MTX2, UBE2E2, TPD52, NUDCD1, SVIL, CARD16, LDLRAD4, AFMID, MAN1A2, PTPN12, XPA, CEP78, QRICH1, SMYD2, TMEM39B, TPR, SRSF5, PHIP, LEPROTL1, POLG2, TRNT1, COMMD7, LAMTOR3, HNRNPA2B1,
SNTB2, TMEM92, ENGASE, HINT3, EDN1, PPP2R5E, FOXD1, FBXO5, TCP1, HNRNPA0, CAV1, RPS27A, ITGB2, CFL2, RITA1, SRP72, PRKAR1A, RBM3, LIN52, ANP32E, CNDP2, PTDSS2, DUSP14, CHD1, LDHA,
ISCU, PJA1, RAD51, RPL6, ZDHHC7, MRPS33, FAM161A, ETS2, ITSN2, SUB1, NPM1, AOX1, NDUFB3, ATP6V1H, PRPS2, NCBP2, MRPS30, RAB39B, VPS4B, ZBED4, VPS54, COMMD8, ATPSCKMT, TSLIG3B, STARD7,
PGAM4, DUSP12, MPHOSPH6, C8orf58, PRKRA, CENPK, C12orf75, TOR1A, CCDC117, INPP4A, GLYAT, BRD3OS, VDAC2, SLC49A4, RANBP17, PKP2, TXNDC17, DHX29, DCP2, CACUL1, STARD3NL, PDPK1, MCL1, SGSM3, DOCK1,
PRMT6, DNMT3B, SMAD4, SCCPDH, RAD23B, AURKA, PSEN2, LIN54, MCM8, PSME3, KHDRBS1, TPGS2, MAGEA1, EIF3F, MYEOV, SEPTIN2, PHKB, SMIM13, USP9X, TUT4, RNF11, LANCL1, TMEM126A, NFKBIE, CAMKK2,
PARD6G, C2CD3, ITFG1
